Compound: aztreonam
Species: Homo sapiens
Database: DSigDB
Evidence: expression signature from Connectivity Map microarrays

Down in HL60 cells (25):
ADD3, CHPT1, CYP51A1, DCK, DENND4A, EFCAB14, EIF1AX, FAR2, GLS, HMGB2, HNRNPA3, LIMS1, LRRD1, MARCHF7, RAB5B, RANBP6, RAP1A, RAP2C, RECQL, SEC63, SKP1, SMCHD1, STK38L, TFB2M, ZNF217
